Organism: Homo sapiens
Source: Harmonizome dataset Tahoe Therapeutics Tahoe 100M Perturbation Atlas
Set type: drug perturbation
Association: gene-drug perturbation associations by differential expression of gene following drug perturbation
Measurement: gene expression by RNA-seq

Increased expression (100):
AKAP12, HSP90AB1, YBX3, ERRFI1, MCL1, PCBP2, TPI1, HSP90AA1, ITGB1, TPM3, KPNA4, HERC4, HIVEP2, BRD2, HNRNPA2B1, GRAMD1B, MYH9, DNAJC5, EEF2, HOMER1, ATP1B3, PDLIM5, ZSWIM6, SFPQ, INTS6,
ELL2, VCL, DNAJA1, MDGA2, CCDC200, CCNL1, JMJD1C, EIF4G2, NPM1, KTN1, GBE1, PRELID2, PPP6R3, FTH1, RPS3, DOCK5, HNRNPA1, RAB7A, BNIP3L, WNK1, DSCAM, CTNNA1, TLN1, EEF1A1, SFTPA2,
C6orf62, USP9X, MT2A, KRT18, HSPA8, MSN, CAMTA1, HSPA9, TCIM, NFAT5, CCT7, PTMS, HNRNPU, CHD1, RNASE1, YAP1, RRM2, EIF5, SRRM2, MYL6, LUC7L3, PRRC2C, TRA2A, EPC2, NR4A3,
CPNE1, FERMT2, POLR2B, DCAF8, RCOR1, HSPD1, RPL3, CSDE1, MYL12B, TRIP12, CALD1, NEK10, SRSF5, IPO7, PPP1R15A, CTNND1, RPS7, ZCCHC7, APLP2, RPS18, SMG1, RBM39, GABARAPL1, PPM1L, PTMA

Decreased expression (100):
- GAPDH (glyceraldehyde-3-phosphate dehydrogenase)
- HSPA5 (heat shock protein family A (Hsp70) member 5)
- MTHFD1L (methylenetetrahydrofolate dehydrogenase (NADP+ dependent) 1 like)
- PABPC1 (poly(A) binding protein cytoplasmic 1)
- RAD51B (RAD51 paralog B)
- TAS2R14 (taste 2 receptor member 14)
- TRIO (trio Rho guanine nucleotide exchange factor)
- HSP90B1 (heat shock protein 90 beta family member 1)
- GNAS (GNAS complex locus)
- WSB1 (WD repeat and SOCS box containing 1)
- IMMP2L (inner mitochondrial membrane peptidase subunit 2)
- SENP6 (SUMO specific peptidase 6)
- KPNB1 (karyopherin subunit beta 1)
- TFPI2 (tissue factor pathway inhibitor 2)
- SLC25A36 (solute carrier family 25 member 36)
- RNF213 (ring finger protein 213)
- IER3 (immediate early response 3)
- HMGA2 (high mobility group AT-hook 2)
- TANC2 (tetratricopeptide repeat, ankyrin repeat and coiled-coil containing 2)
- SCD (stearoyl-CoA desaturase)
- IGF1R (insulin like growth factor 1 receptor)
- ASAP1 (ArfGAP with SH3 domain, ankyrin repeat and PH domain 1)
- BBX (BBX high mobility group box domain containing)
- PNPT1 (polyribonucleotide nucleotidyltransferase 1)
- NCOA7 (nuclear receptor coactivator 7)
- ZMYND8 (zinc finger MYND-type containing 8)
- TXNRD1 (thioredoxin reductase 1)
- LOC112694756 (uncharaterized LOC112694756)
- ZFR (zinc finger RNA binding protein)
- ACTG1 (actin gamma 1)
- CAVIN1 (caveolae associated protein 1)
- ARID2 (AT-rich interaction domain 2)
- ZBTB20 (zinc finger and BTB domain containing 20)
- EGFR (epidermal growth factor receptor)
- PHF21A (PHD finger protein 21A)
- TLK1 (tousled like kinase 1)
- VDAC1 (voltage dependent anion channel 1)
- CCND2 (cyclin D2)
- SINHCAF (SIN3-HDAC complex associated factor)
- HNRNPK (heterogeneous nuclear ribonucleoprotein K)
- SMAD3 (SMAD family member 3)
- ZNF292 (zinc finger protein 292)
- NF1 (neurofibromin 1)
- PRKRIP1 (PRKR interacting protein 1)
- EML4 (EMAP like 4)
- ACTR2 (actin related protein 2)
- SLC25A37 (solute carrier family 25 member 37)
- EHBP1 (EH domain binding protein 1)
- WASF2 (WASP family member 2)
- ENOSF1 (enolase superfamily member 1)
- ANKIB1 (ankyrin repeat and IBR domain containing 1)
- MAP4 (microtubule associated protein 4)
- IGF2 (insulin like growth factor 2)
- KMT2A (lysine methyltransferase 2A)
- PRRC2B (proline rich coiled-coil 2B)
- NPEPPS (aminopeptidase puromycin sensitive)
- PTK2 (protein tyrosine kinase 2)
- PHF20 (PHD finger protein 20)
- PATJ (PATJ crumbs cell polarity complex component)
- NUFIP2 (nuclear FMR1 interacting protein 2)
- WDPCP (WD repeat containing planar cell polarity effector)
- DENND5B (DENN domain containing 5B)
- RPL6 (ribosomal protein L6)
- ARL6IP1 (ARL6 interacting reticulophagy regulator 1)
- SUPT3H (SPT3 homolog, SAGA and STAGA complex component)
- KHDRBS1 (KH RNA binding domain containing, signal transduction associated 1)
- EPN2 (epsin 2)
- TAOK1 (TAO kinase 1)
- ATG7 (autophagy related 7)
- CLIP1 (CAP-Gly domain containing linker protein 1)
- MMP12 (matrix metallopeptidase 12)
- MTCL1 (microtubule crosslinking factor 1)
- RPL38 (ribosomal protein L38)
- PARD3 (par-3 family cell polarity regulator)
- LMAN1 (lectin, mannose binding 1)
- PARP14 (poly(ADP-ribose) polymerase family member 14)
- CCDC91 (coiled-coil domain containing 91)
- AKAP10 (A-kinase anchoring protein 10)
- RHBDD1 (rhomboid domain containing 1)
- GOLT1B (golgi transport 1B)
- EXOC4 (exocyst complex component 4)
- HIBADH (3-hydroxyisobutyrate dehydrogenase)
- USP34 (ubiquitin specific peptidase 34)
- AFF3 (ALF transcription elongation factor 3)
- FBXO11 (F-box protein 11)
- NCOA6 (nuclear receptor coactivator 6)
- GORASP2 (golgi reassembly stacking protein 2)
- PPP2R5E (protein phosphatase 2 regulatory subunit B'epsilon)
- ANXA4 (annexin A4)
- GLO1 (glyoxalase I)
- BABAM2 (BRISC and BRCA1 A complex member 2)
- CSE1L (chromosome segregation 1 like)
- DOCK3 (dedicator of cytokinesis 3)
- GNB1 (G protein subunit beta 1)
- KIF13A (kinesin family member 13A)
- NUP155 (nucleoporin 155)
- PHACTR4 (phosphatase and actin regulator 4)
- TUT4 (terminal uridylyl transferase 4)
- PGK1 (phosphoglycerate kinase 1)
- ZMYM2 (zinc finger MYM-type containing 2)

Set: Fluvoxamine (maleate)_NCI-H23
Fluvoxamine (maleate) perturbation in NCI-H23 cell line (Tahoe Therapeutics)
